Organism: Homo sapiens
Source: Enrichr library LINCS L1000 Chem Pert
Set type: genes differentially expressed after treatment with a drug or compound
Resource: https://clue.io/

Up-regulated or higher (13):
CAPN10, AKT1, EIF5B, UTP14A, CRYZ, TCF12, CDKN2D, LINC03124, CD40, PTGDR, TP53, CAPRIN1, DNAJC6

Down-regulated or lower (7):
- LAGE3 (L antigen family member 3)
- BCKDHB (branched chain keto acid dehydrogenase E1 subunit beta)
- OXCT1 (3-oxoacid CoA-transferase 1)
- MROH9 (maestro heat like repeat family member 9)
- SMNDC1 (survival motor neuron domain containing 1)
- CIAO3 (cytosolic iron-sulfur assembly component 3)
- UBE3B (ubiquitin protein ligase E3B)

Set: CPC007 VCAP 24H-ncgc00188536-01-10.0
